Organism: Homo sapiens
Source: Enrichr library RNAseq Automatic GEO Signatures Human
Set type: genes differentially expressed between conditions of a GEO RNA-seq study

Up-regulated or higher (250):
AADACP1 ABCA10 ABCA9 ABI3BP ABLIM1 ABLIM3 AC009237.17 AC009238.7 AC078899.1 AC138969.4 ADAM33 ADH1B AGPAT4 AGR3 AIF1L AKAP12 AKR1C1 AKR1C2 ANK2 ANKS1B AP1S3 ASXL3 ATP2C2 BAALC BAG2
BBOX1 BCAM BIN1 C16orf46 C16orf96 C1QTNF7 C2CD4B C6orf118 C8orf88 CACNA1H CBLC CBS CCDC81 CCDC85A CCL21 CCN3 CECR2 CEP126 CEP43 CEP57 CFAP90 CHODL CLCNKB CLMN CLUL1
CLVS1 CNTN1 CNTN3 CNTN5 COL27A1 COLEC12 CPAP CPXM1 CRISPLD2 CTSF CWH43 CYBRD1 CYP17A1 CYP20A1 CYP8B1 DDX25 DES DNAJC27 DNM1P47 DPP6 DUSP14 EBF4 ELOVL5 EMID1 ENPP1
ENTREP1 EPHA3 EPHB1 ESD EYA1 F10 FABP4 FAM161A FAM180A FAM180B FAR2P2 FBLN1 FBXO30 FGF10 FGFR2 FGFR4 FHL2 FIBIN FLNC FTCD FXYD6 GARNL3 GDAP1 GFRA3 GLI1
GLIS1 GOLGA8N GPC3 GPM6A GPR12 GPR63 GSTM5 HFM1 HHIP HIF3A HOATZ HSD17B14 HSPB6 HTRA3 IFT140 IFTAP IGFN1 IGSF10 ITIH3 KCNA1 KCND2 KCNIP4 KCTD16 KIF1A KLHL32
KLHL4 KPNA5 LATS2 LAYN LIMK2 LMNTD2 LMOD1 LRRIQ1 LRRN4CL LYVE1 MAGEL2 MAPK8IP2 MAPKBP1 MBNL2 MDC1 MINDY2 MLF1 MLLT1 MLPH MMRN1 MPPED2 MRPS31 MYH11 MYOC NCS1
NEBL NECAB1 NPIPA1 NR4A1 NRXN1 NSMCE3 NTN1 NUAK2 OCA2 OGN OSR2 PAPSS2 PARD6G PBX4 PCOLCE2 PCSK4 PDLIM3 PEAR1 PGM5 PHYHD1 PI16 PID1 PKNOX1 PKNOX2 PLD5
PLEKHH2 PODN PTCH2 PTPRQ PXDC1 PYGO1 RAB23 RADIL RADX RASSF9 RBM24 RELN RGS17 RGS8 RIPOR1 RNASET2 ROR2 RP1-131F15.2 RP11-1023L17.1 RP11-174O3.3 RP11-507M3.1 RP11-529A4.4 RP11-701H24.9 RP1L1 RP4-665N4.4
RPSAP26 SBSPON SCARA5 SCN3B SCN7A SDCBP SLC25A33 SLC26A7 SLC6A15 SLC6A16 SMIM10L2B SOX15 SOX7 SPSB1 SRARP STAB2 STON2 STX2 SYP SYT4 SYT9 TAL1 TAPT1 TBX1 TCEAL5
TCEAL9 TEKT2 TFCP2L1 TIMP4 TLE4 TMEM171 TMEM178A TMEM220 TMEM67 TPTE2P1 TRMT9B TRPM5 TSPAN19 TSPAN2 TSPOAP1 TTC32 UGT2B11 ULK4P1 UNC80 WWOX ZDHHC11B ZFPM2 ZNF204P ZNF474 ZNF804B

Down-regulated or lower (250):
MARCHF10, IQGAP3, ZBTB33, VARS1, UBL4A, EDIL3, SIPA1L2, UBFD1, ADAMTS9, RASA1, DAPL1, MAST1, PHLDA3, KRTAP5-2, NOTCH4, GALNT2, TPX2, FYN, SERINC2, PCDH1, PARP4, ACVRL1, TNIK, LRRC4, ARL15,
KLHL2, MTHFR, SAPCD2, TSPAN17, TAFA5, KIF20A, ORAI2, CDKN2B, PIWIL1, ADGRL4, EEF1A2, NMB, S100A13, CCT8, BUB1B, ZNF560, ELFN1, MYO6, CCNJL, KIAA2013, NINJ1, AJM1, PERM1, UPF1, GRB10,
JAG2, AEN, CERS6, CD63, HTT, DTX4, RAET1E, PLXND1, IL17RD, YWHAEP7, SYNDIG1L, FANCA, YARS1, MACROH2A1, RP11-290H9.2, RAPGEF5, ACAN, GALR2, ITPR2, CBX4, CD44, CDK1, ELMO2, MAP3K6, FRMPD2,
SPATS2, ITGA6, ZNF366, SPRY4, ACE, ETV4, TBXA2R, MCAM, SHMT2, MBOAT7, HK2, KL, SPATA9, ADAMTS14, FOLH1, KDR, PBK, ANLN, BICD1, HAGHL, TM7SF3, CA2, PCDHGA10, RCC2, ARHGEF2,
F2R, RNF24, E2F7, PANK2, E2F1, TM7SF2, NQO1, SRCIN1, UBE2A, COL15A1, GABRD, ACTBL2, MARCHF4, TNFRSF10C, LRBA, NPC2, GIPC3, BBC3, B4GALT3, CENPU, SLC12A5, ANKFY1, FEM1AP2, MYO1B, RHOBTB3,
TCIM, MR1, CYYR1, VWA1, TNFRSF21, RHOU, QPCT, LENG9, CTNNB1, HAPLN1, CENPM, ENC1, TBC1D2, MMRN2, NRCAM, TMEM41A, MIF4GD, MDM2, PDSS2, LDLRAD4, PCNA, RPS6KA3, PXYLP1, CDC25C, HLX,
CCM2, RP11-1166P10.1, YWHAB, IL13RA1, GPRIN1, DAB2IP, TSPAN13, EXOC3L2, DHFR, KLK13, PKMYT1, CLEC14A, ZMAT3, CDH2, TYMS, SLC6A1, BRIP1, BECN1, TSPAN3, TK1, IGF2R, PLEKHN1, CAMK2N2, MAOA, PLVAP,
SYNC, LRRN1, PRKAB1, STK32A, SAMD1, INSR, NR1D1, RETREG3, ENAH, C1orf226, DIAPH3, FATE1, RPRD1A, APLNR, CTSC, TESC, LAMC2, GDF15, CLSPN, MET, CENPF, ABTB2, UBE2H, GPD1, MAML3,
PDGFB, CLDN10, NACC1, SPOCK1, COL4A1, KNOP1, DOLK, HECTD3, ADAMTS7, CYFIP2, GJC1, ECE1, XPR1, PDGFC, HEY1, ARL6IP5, TOP2A, SH2B3, FAM171A2, THRSP, PGPEP1, ITGA2, ARX, ACTN4, EDA2R,
CCDC33, SEC14L1, COL4A2, UHRF1, S100A1, PECAM1, GRHL3, C1RL, MGAT4B, ARHGAP18, RAD23B, CHRM3, FLT1, LIMK1, SMIM14, RAET1G, GABRB2, ESM1, MFSD6, GSS, MPZL2, NIPAL3, CTXND1, WDR55, SCARB2

Set: Fusion Oncogenes Post-Chernobyl Radiation-Induced GSE48850 1
Study: GSE48850
